Streptozotocin-3000 uM in DMSO-Rat-Primary rat hepatocytes-1d
Rattus norvegicus, Enrichr library DrugMatrix

Set type: genes differentially expressed in rat or human cells and tissues after a compound
Resource: https://ntp.niehs.nih.gov/drugmatrix/

Up-regulated or higher (127):
- Skap2 (src kinase associated phosphoprotein 2)
- Trappc5 (trafficking protein particle complex subunit 5)
- Polr2g (RNA polymerase II subunit G)
- RGD1561181
- Dph3 (diphthamide biosynthesis 3)
- Npc2 (NPC intracellular cholesterol transporter 2)
- Psmc1 (proteasome 26S subunit, ATPase 1)
- Creg1 (cellular repressor of E1A-stimulated genes 1)
- Mrps18b (mitochondrial ribosomal protein S18B)
- Mrps30 (mitochondrial ribosomal protein S30)
- Zwint (ZW10 interacting kinetochore protein)
- Psma1 (proteasome 20S subunit alpha 1)
- Yrdc (yrdC N(6)-threonylcarbamoyltransferase domain containing)
- Dnase2b (deoxyribonuclease 2 beta)
- Grpel1 (GrpE-like 1, mitochondrial)
- Mrfap1 (Morf4 family associated protein 1)
- Capg (capping actin protein, gelsolin like)
- Atp6v1a (ATPase H+ transporting V1 subunit A)
- Psma2 (proteasome 20S subunit alpha 2)
- Carhsp1 (calcium regulated heat stable protein 1)
- Psmd6 (proteasome 26S subunit, non-ATPase 6)
- Tarbp2 (Tarbp2 subunit of RISC loading complex)
- Apoa2 (apolipoprotein A2)
- Dnajb9 (DnaJ heat shock protein family (Hsp40) member B9)
- Ei24 (EI24, autophagy associated transmembrane protein)
- Tmem50a (transmembrane protein 50A)
- Rac1 (Rac family small GTPase 1)
- Cxcl10 (C-X-C motif chemokine ligand 10)
- Cops9 (COP9 signalosome subunit 9)
- Hspb8 (heat shock protein family B (small) member 8)
- Tcp1 (t-complex 1)
- Mrps7 (mitochondrial ribosomal protein S7)
- Ttc1 (tetratricopeptide repeat domain 1)
- Cyp2e1 (cytochrome P450, family 2, subfamily e, polypeptide 1)
- Spp2 (secreted phosphoprotein 2)
- Cisd1 (CDGSH iron sulfur domain 1)
- Swi5 (SWI5 homologous recombination repair protein)
- Rack1 (receptor for activated C kinase 1)
- Bzw1 (basic leucine zipper and W2 domains 1)
- Tnfrsf12a (TNF receptor superfamily member 12A)
- Serpina3c (serine (or cysteine) proteinase inhibitor, clade A, member 3C)
- Cyp3a18 (cytochrome P450, family 3, subfamily a, polypeptide 18)
- Serf2 (small EDRK-rich factor 2)
- Itgae (integrin subunit alpha E)
- Cstb (cystatin B)
- Gars1 (glycyl-tRNA synthetase 1)
- Sub1 (SUB1 regulator of transcription)
- Pelo (pelota mRNA surveillance and ribosome rescue factor)
- Nit1 (nitrilase 1)
- Fam32a (family with sequence similarity 32, member A)
- RGD1563521
- Lamtor1 (late endosomal/lysosomal adaptor, MAPK and MTOR activator 1)
- Tomm22 (translocase of outer mitochondrial membrane 22)
- Cib1 (calcium and integrin binding 1)
- Cd14 (CD14 molecule)
- Pttg1ip (PTTG1 interacting protein)
- Ostf1 (osteoclast stimulating factor 1)
- Psma4 (proteasome 20S subunit alpha 4)
- Ndufb11 (NADH:ubiquinone oxidoreductase subunit B11)
- Atp6v0b (ATPase H+ transporting V0 subunit B)
- Gpnmb (glycoprotein nmb)
- Prps1 (phosphoribosyl pyrophosphate synthetase 1)
- Sod1 (superoxide dismutase 1)
- Trex1 (three prime repair exonuclease 1)
- Vdac2 (voltage-dependent anion channel 2)
- Oser1 (oxidative stress responsive serine-rich 1)
- Ephx1 (epoxide hydrolase 1)
- Dnttip2 (deoxynucleotidyltransferase, terminal, interacting protein 2)
- Rbis (ribosomal biogenesis factor)
- Dohh (deoxyhypusine hydroxylase)
- Sar1b (secretion associated, Ras related GTPase 1B)
- Ppp1r3c (protein phosphatase 1, regulatory subunit 3C)
- Lgals3 (galectin 3)
- Taldo1 (transaldolase 1)
- Btg2 (BTG anti-proliferation factor 2)
- Dynll2 (dynein light chain LC8-type 2)
- Ndufa5 (NADH:ubiquinone oxidoreductase subunit A5)
- Mrps12 (mitochondrial ribosomal protein S12)
- Nedd8 (NEDD8 ubiquitin like modifier)
- Fcf1 (Fcf1 rRNA-processing protein)
- Sult1e1 (sulfotransferase family 1E member 1)
- Psmb3 (proteasome 20S subunit beta 3)
- Eef1b2 (eukaryotic translation elongation factor 1 beta 2)
- Emc3 (ER membrane protein complex subunit 3)
- Cxcl1 (C-X-C motif chemokine ligand 1)
- Timm8a1 (translocase of inner mitochondrial membrane 8A1)
- Sec11c (SEC11 homolog C, signal peptidase complex subunit)
- Azgp1 (alpha-2-glycoprotein 1, zinc-binding)
- Jagn1 (jagunal vesicle mediated transporter 1)
- Apoc1 (apolipoprotein C1)
- Cebpd (CCAAT/enhancer binding protein delta)
- Hspe1 (heat shock protein family E (Hsp10) member 1)
- Irf1 (interferon regulatory factor 1)
- Rps6 (ribosomal protein S6)
- Rab5if (RAB5 interacting factor)
- Golga7 (golgin A7)
- Cyp2c6 (cytochrome P450, family 2, subfamily C, polypeptide 6)
- Rps20 (ribosomal protein S20)
- Pdrg1 (p53 and DNA damage regulated 1)
- Immt (inner membrane mitochondrial protein)
- Apcs (amyloid P component, serum)
- Psma5 (proteasome 20S subunit alpha 5)
- Gfer (growth factor, augmenter of liver regeneration)
- Clp1 (cleavage factor polyribonucleotide kinase subunit 1)
- Cxcl9 (C-X-C motif chemokine ligand 9)
- Gsta2 (glutathione S-transferase alpha 2)
- Pon1 (paraoxonase 1)
- Cideb (cell death-inducing DFFA-like effector b)
- Fam98a (family with sequence similarity 98, member A)
- Cycs (cytochrome c, somatic)
- Eif2s1 (eukaryotic translation initiation factor 2 subunit alpha)
- Actl6a (actin-like 6A)
- Eif3g (eukaryotic translation initiation factor 3, subunit G)
- Osbpl9 (oxysterol binding protein-like 9)
- Alb (albumin)
- Plrg1 (pleiotropic regulator 1)
- Ndufa3 (NADH:ubiquinone oxidoreductase subunit A3)
- Atg101 (autophagy related 101)
- Acy1 (aminoacylase 1)
- Cdkn1a (cyclin-dependent kinase inhibitor 1A)
- Ccng1 (cyclin G1)
- Cdc42 (cell division cycle 42)
- Ndufb8 (NADH:ubiquinone oxidoreductase subunit B8)
- Bri3 (brain protein I3)
- Srxn1 (sulfiredoxin 1)
- Psma6 (proteasome 20S subunit alpha 6)
- Pnp (purine nucleoside phosphorylase)

Down-regulated or lower (473):
Serpina10, Zdhhc16, Os9, Pon2, Mgat3, Rsl1d1, Septin2, Maob, Atp5f1c, Inhbe, Tfrc, Rab29, Cnn2, Acta1, Nsun2, Paics, Eif3a, Rnls, Dnpep, Slc22a18, Tuba1b, Acadl, Cyb5r4, Pacc1, Mtpn,
Uxt, Srsf5, Ciao2b, Cbfb, Rpl10a, Acta2, Banf1, Skic8, Anxa5, Ube2j2, Pkig, Lipc, Zc3h15-ps3, Glod5, Rnaset2, Fads1, Mag, Tpt1, Sparc, Rpl10, Rbbp7, Slc25a3, Camk1, Lars1, Cav1,
Tceal9, Nedd4, Psmb7, Nme2, Churc1, Serping1, Sert1, Prph, Rps3a, Decr1, Prkci, Pigr, Tst, Scarb1, Selenow, Ugdh, Tpm4, Lsr, Hspa8, Spns1, Vdac3, Dus1l, Pdlim5, Glul, Enpp3,
Asgr1, Pgam1, Dstn, Rpl12, Itih3, Anxa2, Pecr, Rpl32, Rbpms2, Adsl, Gadd45a, Ethe1, Rpl39, Stard10, UGT1A6, Vps51, Ndufb10, Gstt3, Fundc1, Baat, Mal2, Furin, Rpsa, Glyatl2, Sec22b,
Tspan3, Sptbn1, Rnf128, Hnrnpk, Rpl29, Plat, Rexo2, Bag3, Rnps1, Pts, Tes, Popdc2, Hprt1, Proc, Tmem147, Chmp5, Comtd1, Dsp, Lrpprc, Tgif1, Havcr1, Rarres2, Fcgrt, Gstp1, Dynlt3,
Mgmt, Degs1, Ccn2, Esd, Nsdhl, Kcna2, Cd276, Slc39a4, Mrpl43, Iars1, Pyroxd2, Mpc1, Hao2, Serp1, Psat1, Ifrd1, Spcs3, Nptxr, Fth1, Mgst1, Dpp4, Slc4a4, Uap1l1, Oxsr1, Pawr,
Pdlim1, Tceal8, Serpina3m, Marcksl1, Eif3h, Zfand6, Atp5mf, Stap2, Zfp36l1, Cltc, Sh3bgr, Rnase4, Cxcl16, Tpd52l2, Snx3, Agrn, Eif5, Nptn, Ubl3, Sumo3, Lypla2, Ctsd, Sae1, Rab11b, Sorbs2,
Pkp2, Cldn3, Mrpl32, Rps5, Eif4a1, Tmed2, C13h1orf115, Reln, Dcakd, Hmgn1, Cnn3, Rab11a, Hsd17b6, Hacd2, Rrp7a, Flna, Tm9sf2, P4hb, Pah, Tmem183a, Gmppa, Itgb1, Upb1, Rpl23, Nupr1,
Atp5mc1, Apoa1, Wfdc2, Sdhd, Tnfaip1, Cidea, Efr3a, Pmpca, Rbm3, Ube2r2, Palm2akap2, Smad5, Bex3, Prelid1, Uso1, Tmem256, Ywhag, Aldh3a2, Pmvk, Canx, Apoe, Comt, Smim14, Pdia4, Gbe1,
Micos10, Cr1l, Zfhx4, Sqor, Mrpl9, Kpna3, Btbd2, Sars1, Clu, Gnb1, Akt2, Ttyh3, Cdh17, Mrpl27, Sf3b2, Tle5, Selenbp1, Ebpl, Arhgap8, Selenof, Rps19, Ibsp, Serpinb9, Cpb2, Trak2,
Lhpp, Msrb1, Hadh, Arf4, Tagln, Mgat4b, Etf1, C17h6orf62-ps1, Uqcrh, Pkdcc, Tsc22d1, Crot, Cldnd1, Fam162a, Ldha, Tmbim6, Cyb5a, Mbd3, Fetub, Rras2, Nlgn2, Gc, Fads3, Stard7, Cmtr1,
Jtb, Snrpel1, Lurap1l, Mst1, Lix1l, Dusp7, Hspa5, Rps8, Cth, Tram1, Pgap6, C2, Ptcd3, Orm1, Bach1, Myh9, Cdv3l1, Vegfa, Ythdf3, Atad1, Afg3l2, Jun, Gstm1, Tmem205, Insig2,
Rnf130, Col4a1, Trim28, Prdx1, Vkorc1, Dpagt1, Tmem14c, Dhrs3, Stmn1, C1qbp, Shmt2, Cyp2c22, Fgb, Notch2, Ppfibp1, Adora3, Ldhal1, Psmb10, Irf2bpl, Ewsr1, Vmp1, Chst10, Prkd3, Esam, Sdhb,
Snw1, Col18a1, Cast, Pabir1, Psmd11, Ddx1, C4bpa, Slc2a1, Agt, Stat3, Urod, Srsf11, Rras, Sult1a1, Cxxc5, Ankrd13c, Ergic1, Wbp2, Nnt, Adtrp, Dio3, Cope, Ninj1, Bkgd, Psme4,
A2m, Kdelr2, Ran, Rhbdf1, Stradb, Galnt2, Fhl2, Atp5f1a, C3, Anpep, Adm, Tmem176a, Lamp2, Dynll1, Timm23, Creld2, Ubxn6, G3bp2, Net1, Ugt2b15, Nipsnap3a, Mif, Plpp2, Lyplal1, Atp5mc3,
Hp, Pdia5, Urah, Cdh1, Psmb4, Ctbp1, Mrps5, Khk, Sorbs1, Clta, Bmp1, Manba, Slc40a1, Lcn2, Papss1, Stbd1, Bnip3l, Rps7-ps20, Tm4sf4, Oxa1l, Ugp2, Hmox1, Mrps35, Dusp2, Hcfc1r1,
Itpa, Rbp1, Plcg1, Ddx21, Hmga2, Cfi, Tbca, Cnih4, Tacr1, Chchd3, Kansl2, Ube2z, Mapk6, Dnajc3, Nipsnap1, Tsen34, Bckdhb, Ube2l6, Rpl35a, Ctsc, Ccl2, Itih4, Csrp1, Selenop, Ccni,
Plbd2, Dapk1, Kank1, Adss2, Wdr1, Txn1, Tm9sf1, Serpina3n, Thada, Polr2i, Enc1, RGD1565157, Rhot1, Gypc, Tfg, Tgm2, Anp32a, Hnrnpm, Slc22a1, Rhoc, Myadm, Snrpb, Tagln2, Pgk1, Anapc2,
Ca3, Ube2b, Rpl6, LOC100910973, Ilk, Atp5pb, Calm2, LOC120101643, Cfl1, RGD1564906, LOC100125365, Ybx1, Eef1g, Smim7, Ctsf, Tubb5, Vps29, F10, Cp, Ap2m1, Sox4, Cavin3, Egln1
